Organism: Homo sapiens
Source: Enrichr library LINCS L1000 Chem Pert Consensus Sigs
Set type: genes differentially expressed after treatment with a drug or compound
Resource: https://maayanlab.cloud/sigcom-lincs/#/Download

Up-regulated or higher (248):
ABCF1, ACBD3, ACKR3, ACOX2, ADAMTS1, ADAMTS5, ANKRD10, APOD, ARFGAP3, ARL1, ARL4C, ARMCX1, ARMCX3, ATP13A3, BAALC, BASP1, BCL2A1, BCL3, BHLHE40, BMP2, BNIP3L, C2CD2, C5AR1, CA12, CAPG,
CBLB, CCL2, CCL20, CCN3, CD55, CDK7, CDKN1A, CFB, CFTR, CHI3L1, CKB, COL6A1, COLEC12, CREM, CSF1, CST1, CTSB, CUTA, CX3CL1, CXCL1, CXCL10, CXCL2, CXCL6, CXCL8, CYP51A1,
DAP, DCN, DDIT4, DHCR24, DHCR7, DOK5, DPP4, DRAM1, DUSP2, DUSP4, DUSP5, EFNA1, EGR3, EIF2AK3, EMP3, ENO2, ETS2, F2RL1, FADS1, FADS2, FAP, FDPS, FLOT1, FOSL2, FOXO4,
FTH1, GAB2, GAL, GATA6, GBP2, GEM, GFPT2, GLUL, GNPDA1, GOLT1B, GPNMB, GPR183, GPX4, GSTP1, HAS1, HAS2, HES1, HK2, HLA-B, HMGCR, HMGCS1, HOPX, ICAM1, ID4, IDI1,
IER3, IFI30, IFI44L, IFITM1, IFITM3, IL1R1, IL32, IL4R, IL6, INHBA, INSIG1, ISG20, JMJD6, JUNB, JUND, KCNK1, KDELR3, KLF6, KLF9, KLHDC3, KLHL24, KRT14, KRT23, LDLR, LGALS8,
LIF, LPAR6, LRIG1, LRRC32, LRRC59, LSS, LTF, MAFF, MAP3K4, MAP3K8, MAPK6, MAPKAPK2, MEIS2, MLF2, MMP12, MSMO1, NAMPT, NAV2, NEU1, NFIL3, NFKB1, NFKBIA, NINJ1, NPC1, NR4A1,
NR4A2, NR4A3, P4HA1, PCK1, PDGFRL, PDLIM4, PDP1, PFKP, PGGHG, PGM3, PHLDA2, PI3, PIEZO2, PIP, PLAAT3, PLAT, PLAUR, PLIN2, PLPP3, PMM2, POLR1D, PTGES, PTGS2, PTN, PTX3,
R3HDM4, RAB20, RAB9A, RALA, RALGDS, RARRES1, RELA, RELB, RGS16, RGS2, RNASE1, RNMT, RORA, RRAGD, S100A2, SATB2, SC5D, SCD, SCG2, SCGB1D2, SCGB2A2, SEC24A, SEC24D, SELENOP, SGK1,
SH3BP5, SIAH2, SINHCAF, SLC11A2, SLC12A8, SLC17A5, SLC1A1, SLC1A3, SLC2A3, SLC39A14, SLC39A8, SLCO4A1, SMAD3, SNCAIP, SOD2, SORBS2, SOX4, SOX9, SPON2, SPRED2, SPRY1, SPRY2, SQLE, SQSTM1, STC1,
SYNJ2, TAGLN2, TFRC, TGFBR3, THBS2, TM4SF1, TMEM158, TNFAIP2, TNFAIP3, TNFAIP6, TNIP1, TRAF1, TSKU, UAP1L1, UGCG, VAT1, VCAM1, VEGFA, VGLL4, WBP2, WFDC2, WIPI1, ZC3H12A

Down-regulated or lower (242):
SPDL1, FGF13, FAM111A, PIGG, MOCS2, ASRGL1, ZNF185, FGFR3, ODC1, HSPA6, CRELD2, PPP1R3C, DKK1, OARD1, ME2, CCDC92, HOXC6, BAG3, PCYOX1L, ALDH5A1, PRKACB, CDC42EP3, ID1, FKBP3, ITGA6,
SHCBP1, KNTC1, NR2F2, BAMBI, PIGP, LIAS, MRPL18, NETO2, CSTA, CIRBP, CDC7, CDC6, CENPU, PPP1R1A, CADM1, MTIF2, RRM2, RIDA, SPINT2, HELLS, KIF23, PCSK1N, ADA2, ZNF638, CEMIP2,
CDC45, AASDHPPT, CFAP20, PSMC3IP, PPCS, LSM5, TXNIP, PMS1, CYP26B1, HSPA1A, PRKAR2B, DTL, PLK1, TXNDC9, EXO1, TGFA, PSAT1, TSC22D3, S100A8, SIRPA, PPP1R12A, POP5, MAOA, CYTL1, EPCAM,
THBS1, NEK9, DGKA, SLC3A1, STK39, COL2A1, AKR1B1, TM7SF3, MYBL1, COG4, FANCG, LBR, PEG3, GTF2H5, CD96, OPN3, MPO, UNG, TSPAN13, KCNS3, PDIA4, HNRNPH3, NAP1L1, UNC119B, TES,
TBP, ZC3H13, SLC30A1, EZH2, TRIM14, EHBP1, PTGES3, RAD54B, PSPH, CSE1L, RWDD2B, TUFT1, SLC16A4, EPB41L4B, GADD45B, MLH1, PRKCB, DKK3, DNAJB4, PSG5, HSPA8, ZNF532, DLX2, TMEM168, CHAC1,
DNAJB1, PRAME, FXYD3, CCN2, COX15, CDH1, FNBP1L, PABPC4, PTHLH, TMEM47, AKR1C3, GALC, HMMR, SESN1, FBLN5, TRMT1L, PARP1, JUN, ORC5, ECM1, KMO, HACD2, CA2, FAM169A, TRIB3,
ARHGAP25, RAE1, COL4A6, RPS4Y1, FH, SPAG16, LANCL1, IL18, CDC25A, RXYLT1, ALDH3A1, UPF3B, ZWINT, PIGF, ATRAID, RMI1, IMPACT, MBNL2, DAPK1, FANCI, PDGFC, TAGLN, TRMT13, MTCL1, GINS2,
PBX3, BRCA1, MYCBP, KRT7, HNRNPU, RPS6KA5, STEAP3, ORC6, PTCH1, TXNL4B, SAXO6, RPS26, GPX2, MACF1, CXCL12, WASF1, HNRNPM, CEACAM6, G3BP1, SRBD1, ERLIN2, SMARCA2, TMEM260, MFAP3L, FN1,
GLG1, ALDH1A1, NDUFB5, NPY1R, HSPH1, GOLGA8H, ATP1A2, KRCC1, CAV1, TRMT5, TP53I3, ADGRG2, WNT5A, CITED2, ACTA2, ACOT7, PLGRKT, DENND1B, TMEM14A, TRIM68, INHBE, FYB1, SNX10, SKP2, XPO1,
ADD3, MDFIC, S100P, NMRK1, AKR1C1, ZBTB18, CRISP3, DDB2, TCN1, ERI2, RECK, REXO5, HPS5, HSPD1, EEF1A2, PRIM1, KDM5D

Set: SCH-79797
